BRD-K58846294
Homo sapiens, Harmonizome dataset LINCS L1000 CMAP Chemical Perturbation Consensus Signatures

Set type: small molecule perturbation
Association: gene-small molecule associations by differential expression of gene following small molecule perturbation
Measurement: gene expression by L1000 assay

Increased expression (191):
GPN2 CHAD LBR INTS9 GALE STAMBP CSTPP1 SNAPC5 DHRS1 HK1 CACNA1G COPZ1 MAGEA12 RPA1 TSKU CISD1 KERA GSS OLFML2B LRP1 PHC2 STK32B BICC1 ENTPD3 UTP14A
CPQ NFS1 GZMA KCND1 COCH SLC24A1 ELF5 MAGEA3 C3orf18 TRIM44 NYNRIN TGFBRAP1 DPT FBXW4 ISLR XCL1 WWP2 PGAP3 STK26 GZMB SSX1 TRIM32 CUL7 NMT1 XPA
SMARCD1 PRAME GPKOW PKP4 LAPTM4B TECPR2 DRAP1 TRAF3IP2 TEX41 PYCR1 ABCC2 TYR KCNA10 CSTF2T LRP5L MITF CTF1 NDE1 UPK1B SMAD2 TCF12 IFNG MTIF2 DGLUCY BABAM1
ULK2 CROCC XYLT2 DPH2 GSTM5 MTMR1 ABCC10 SORD MAEA TRIP13 TMEM109 RABGGTA GPR171 COL14A1 HAVCR1 MLANA PEX14 OR2F1 TOX3 DDB2 BMS1 FGFR1 DDX19A TGFBR3 TOMM34
BTN3A3 ZNF512B NIT2 REV3L C11orf68 ERAP2 STATH PUM3 KCTD14 GJA4 FAHD2A NAT10 MANSC1 ZIC4 PTGIS AKT1 RXYLT1 CYP24A1 AGO1 DNAJB12 LARS2 HMG20A DTNB WIPF1 IL13
GALNT11 NDUFB2-AS1 MYG1 CLMN KEAP1 MPIG6B UMPS NDN LMF1 KLRF1 FBXW4P1 COMT NR2F6 SPX RCC1L MPI WNT2 PTPN18 ADCK2 CD226 KLRD1 GOLGA3 STEEP1 CHMP6 GTF2IRD1
TEX30 TMEM185B IFT54 ZNF282 PSTPIP1 NRIP2 SCAND1 SRBD1 EVC ZNHIT6 COMMD4 CD247 PRAF2 SSH1 IL3 APLNR KRT4 SCARA3 GAREM1 RSAD1 SMUG1 TRIOBP LCN1 CCL4 FAM50B
CSN2 MUL1 KRT18 C14orf93 ABL1 HOMER2 SSH3 CHMP7 RTP4 IGF2R CCN4 CPPED1 FOXA1 ALOX15 CCDC25 DGUOK

Decreased expression (188):
RBBP5, GAP43, STMN2, CEPT1, STAT2, LIMD1, NEFM, GID8, TOMM22, CHGA, ELL2, ARL8B, SCAI, PPP6C, SLC28A3, KLK15, SMU1, DNAJB6, GNG3, SSR3, TMOD3, PCSK2, GFRA2, CANX, SYP,
HSPH1, JOSD1, THRAP3, L1CAM, CSNK1A1, TENM3, NDRG4, KMT5A, TNFRSF10D, JAM2, COPE, TTYH1, SORT1, CNGA3, BET1L, IKZF5, NR2C2, SERPINA3, BSG, BEST2, CTSD, HSPA13, DNAJB9, BORCS8, GAPVD1,
COLQ, SLC1A3, GET1, GRK2, ST6GALNAC4, DOC2A, MAB21L2, RBM39, RGS4, LGALS4, TMED10, CHI3L1, GJA1, BCAT1, MAPKAPK5-AS1, NCBP1, SLC27A6, IRF8, CACNG3, PRPH, TAF7, DLST, CHORDC1, MAPT, CDV3,
OLFM1, ZNF286A, NR2E1, KITLG, ELAVL4, PPARA, VIP, RBBP4, PLP1, TAGLN3, ELOVL4, TMED9, MYCN, NXPE4, SSR1, SNN, ZNF44, SCN3B, TRIM5, CEBPG, CDX1, NRXN1, UAP1L1, PHAF1, CTNNB1,
SPRING1, METRN, TMEM259, RAB3A, FAM163A, ADAP1, GPA33, GNAO1, ATP1A1, ZNF250, STMN4, CLCA1, HOXB13, HSD17B6, TNFSF15, RAB3D, CDK9, GPBP1L1, MEG3, ATF4, YIPF5, MAFK, CEBPA, STX1A, MAPK11,
TMEM38B, NPDC1, SST, CPNE6, KCNQ1, TNNT2, ALDH2, CBX4, IRF7, FBXL14, SLC1A1, DNAJA2, GLE1, DDX39A, LIN37, FMO5, ARMC7, INSIG2, PJA2, ADAM15, TH, CAMK2A, PIP5K1A, CNR1, ASS1,
CNOT6, MAX, TNFSF18, KPNA2, CCRL2, KCNJ14, PEG10, DOCK3, POU3F2, HP1BP3, FZR1, AP1S1, STT3A, CDKL3, TOX4, DNASE1L3, SOX2, MAPK8, RAB14, USP33, BTNL8, SCD, SYN1, ATOH1, RETN,
CACNB1, AZIN1, FAM131B, SNRPN, HSPA9, ANXA6, NDST3, HPCAL4, CUL3, B4GAT1, SERPINB8, CHP1, POLR3F
